Organism: Mus musculus
Source: Enrichr library HDSigDB Mouse 2021
Set type: gene signatures collected for Huntington's disease research
Resource: https://www.hdinhd.org/

Genes (32):
- Tmc3 (transmembrane channel-like gene family 3)
- Epb41l4b (erythrocyte membrane protein band 4.1 like 4b)
- Sema4g (sema domain, immunoglobulin domain (Ig), transmembrane domain (TM) and short cytoplasmic domain, (semaphorin) 4G)
- Rdh12 (retinol dehydrogenase 12)
- Wdr31 (WD repeat domain 31)
- Spint2 (serine protease inhibitor, Kunitz type 2)
- L3mbtl3 (L3MBTL3 histone methyl-lysine binding protein)
- Sat2 (spermidine/spermine N1-acetyl transferase 2)
- Dleu7 (deleted in lymphocytic leukemia, 7)
- Rgs19 (regulator of G-protein signaling 19)
- Capsl (calcyphosine-like)
- Guf1 (GUF1 homolog, GTPase)
- Ahi1 (Abelson helper integration site 1)
- Sfmbt2 (Scm-like with four mbt domains 2)
- Psme1 (proteasome (prosome, macropain) activator subunit 1 (PA28 alpha))
- Faim2 (Fas apoptotic inhibitory molecule 2)
- Tpx2 (TPX2, microtubule-associated)
- Slc25a29 (solute carrier family 25 (mitochondrial carrier, palmitoylcarnitine transporter), member 29)
- Npr2 (natriuretic peptide receptor 2)
- Wdr6 (WD repeat domain 6)
- Cntrl (centriolin)
- Srprb (signal recognition particle receptor, B subunit)
- Calcr (calcitonin receptor)
- Nfya (nuclear transcription factor-Y alpha)
- Polr2a (polymerase (RNA) II (DNA directed) polypeptide A)
- Rbm11 (RNA binding motif protein 11)
- Ece2 (endothelin converting enzyme 2)
- Plpp2 (phospholipid phosphatase 2)
- Hyal2 (hyaluronoglucosaminidase 2)
- Pcdh20 (protocadherin 20)
- Nelfb (negative elongation factor complex member B)
- Trmt2b (TRM2 tRNA methyltransferase 2B)

Gene list: R6/1 Vs WT Striatum Up-Regulated Genes PMID28743452
Study: PMID:28743452
